Organism: Homo sapiens
Source: Enrichr library LINCS L1000 Chem Pert
Set type: genes differentially expressed after treatment with a drug or compound
Resource: https://clue.io/

Up-regulated or higher (128):
- HOMER2 (homer scaffold protein 2)
- CD44 (CD44 molecule (IN blood group))
- IFT81 (intraflagellar transport 81)
- DUSP5 (dual specificity phosphatase 5)
- MPP3 (MAGUK p55 scaffold protein 3)
- PPFIBP2 (PPFIB scaffold protein 2)
- NUDT7 (nudix hydrolase 7)
- NOTCH1 (notch receptor 1)
- BAP1 (BRCA1 associated deubiquitinase 1)
- KDM4A (lysine demethylase 4A)
- ATG9A (autophagy related 9A)
- PPIA (peptidylprolyl isomerase A)
- CREB3L1 (cAMP responsive element binding protein 3 like 1)
- C1orf54 (chromosome 1 open reading frame 54)
- C6orf47 (chromosome 6 open reading frame 47)
- UTP14A (UTP14A small subunit processome component)
- TM4SF1 (transmembrane 4 L six family member 1)
- STK38 (serine/threonine kinase 38)
- MT1G (metallothionein 1G)
- PATJ (PATJ crumbs cell polarity complex component)
- ATP11A (ATPase phospholipid transporting 11A)
- MEIS3P1 (Meis homeobox 3 pseudogene 1)
- FOXM1 (forkhead box M1)
- INHBE (inhibin subunit beta E)
- CCL25 (C-C motif chemokine ligand 25)
- GTPBP8 (GTP binding protein 8)
- CHD8 (chromodomain helicase DNA binding protein 8)
- PRPF4 (pre-mRNA splicing tri-snRNP complex factor PRPF4)
- NEU2 (neuraminidase 2)
- HNF4A (hepatocyte nuclear factor 4 alpha)
- ATXN10 (ataxin 10)
- PLCE1 (phospholipase C epsilon 1)
- ATP6V0C (ATPase H+ transporting V0 subunit c)
- NCR3 (natural cytotoxicity triggering receptor 3)
- ADCYAP1 (adenylate cyclase activating polypeptide 1)
- ADH5 (alcohol dehydrogenase 5 (class III), chi polypeptide)
- HTR5A (5-hydroxytryptamine receptor 5A)
- CILP (cartilage intermediate layer protein)
- G6PC2 (glucose-6-phosphatase catalytic subunit 2)
- CYP1A2 (cytochrome P450 family 1 subfamily A member 2)
- CA14 (carbonic anhydrase 14)
- ORC1 (origin recognition complex subunit 1)
- SLC19A4P (solute carrier family 19 member 4, pseudogene)
- ECEL1 (endothelin converting enzyme like 1)
- CARMIL1 (capping protein regulator and myosin 1 linker 1)
- APOE (apolipoprotein E)
- WSB1 (WD repeat and SOCS box containing 1)
- AURKA (aurora kinase A)
- EID1 (EP300 interacting inhibitor of differentiation 1)
- HIGD1B (HIG1 hypoxia inducible domain family member 1B)
- ITPR1 (inositol 1,4,5-trisphosphate receptor type 1)
- LEPR (leptin receptor)
- MAP2K2 (mitogen-activated protein kinase kinase 2)
- CFH (complement factor H)
- ABAT (4-aminobutyrate aminotransferase)
- TANC2 (tetratricopeptide repeat, ankyrin repeat and coiled-coil containing 2)
- BTN3A3 (butyrophilin subfamily 3 member A3)
- IL27RA (interleukin 27 receptor subunit alpha)
- CELSR1 (cadherin EGF LAG seven-pass G-type receptor 1)
- ALDH1A3 (aldehyde dehydrogenase 1 family member A3)
- HLTF (helicase like transcription factor)
- CLU (clusterin)
- GYS1 (glycogen synthase 1)
- ITGB1BP1 (integrin subunit beta 1 binding protein 1)
- NPTN (neuroplastin)
- CDK10 (cyclin dependent kinase 10)
- DNM1L (dynamin 1L)
- NBR1 (NBR1 autophagy cargo receptor)
- PTPN6 (protein tyrosine phosphatase non-receptor type 6)
- TCEAL4 (transcription elongation factor A like 4)
- EHD3 (EH domain containing 3)
- BTD (biotinidase)
- HNF4G (hepatocyte nuclear factor 4 gamma)
- EPS15 (epidermal growth factor receptor pathway substrate 15)
- LAP3 (leucine aminopeptidase 3)
- LRPAP1 (LDL receptor related protein associated protein 1)
- DUSP6 (dual specificity phosphatase 6)
- ARTN (artemin)
- COL4A3 (collagen type IV alpha 3 chain)
- CREM (cAMP responsive element modulator)
- ANGPT2 (angiopoietin 2)
- PKP3 (plakophilin 3)
- SH3BP5 (SH3 domain binding protein 5)
- KNG1 (kininogen 1)
- HLF (HLF transcription factor, PAR bZIP family member)
- GPR107 (G protein-coupled receptor 107)
- CDC40 (cell division cycle 40)
- HUS1 (HUS1 checkpoint clamp component)
- NABP1 (nucleic acid binding protein 1)
- RRP1B (ribosomal RNA processing 1B)
- SYNRG (synergin gamma)
- AQP1 (aquaporin 1 (Colton blood group))
- INO80B (INO80 complex subunit B)
- CDC42EP4 (CDC42 effector protein 4)
- BCL6 (BCL6 transcription repressor)
- SNX6 (sorting nexin 6)
- ABHD6 (abhydrolase domain containing 6, acylglycerol lipase)
- DICER1 (dicer 1, ribonuclease III)
- MTMR7 (myotubularin related protein 7)
- RGS10 (regulator of G protein signaling 10)
- HEBP1 (heme binding protein 1)
- TCP10L3 (t-complex 10 like 3 (pseudogene))
- CBLL1 (Cbl proto-oncogene like 1)
- GNG5 (G protein subunit gamma 5)
- PHC1 (polyhomeotic homolog 1)
- ETAA1 (ETAA1 activator of ATR kinase)
- PADI3 (peptidyl arginine deiminase 3)
- MELK (maternal embryonic leucine zipper kinase)
- CAPN10 (calpain 10)
- EXT1 (exostosin glycosyltransferase 1)
- MVB12B (multivesicular body subunit 12B)
- LDLRAP1 (low density lipoprotein receptor adaptor protein 1)
- AKIRIN2-AS1
- EXOG (exo/endonuclease G)
- GCFC2 (GC-rich sequence DNA-binding factor 2)
- PRPF18 (pre-mRNA processing factor 18)
- PRPSAP2 (phosphoribosyl pyrophosphate synthetase associated protein 2)
- OSBPL7 (oxysterol binding protein like 7)
- UBQLN2 (ubiquilin 2)
- ADCY2 (adenylate cyclase 2)
- AKR1A1 (aldo-keto reductase family 1 member A1)
- ABCA1 (ATP binding cassette subfamily A member 1)
- PPCDC (phosphopantothenoylcysteine decarboxylase)
- ZNF839 (zinc finger protein 839)
- KNL1 (kinetochore scaffold 1)
- AK2 (adenylate kinase 2)
- TALDO1 (transaldolase 1)
- CCND2 (cyclin D2)

Down-regulated or lower (143):
CCDC33, COL8A1, FAM234B, COPB2, CHKA, GID8, RAI14, KIF14, CACNB1, CLINT1, BIRC5, PGRMC1, RUVBL1, CAMKK2, GATA3, CACNA1S, DKC1, ITGA8, ASAP3, NALF2, ANKRD36BP2, PPAT, DNAJC4, SIRT5, CALM1,
ZSCAN2, DMPK, IPO7, APC2, CD163, DNAJB12, ENDOU, DSCR4, MBNL2, QTGAL, NR2E1, HADHB, VPS51, SNTB2, BDH2, FAT1, RFX5, PRKACA, CAPG, ALMS1, AP3S2, HPCAL4, GRIN2C, CDC42, GP9,
TPI1, SEC61A2, CD55, SGF29, C6orf62, DIAPH1, HNRNPL, GUF1, CASKIN2, DCTN5, CD7, LIMCH1, GM2A, ADCY1, PRB1, DPYD, PSMC6, DNAH3, HBS1L, LINC00652, ETV6, DLG1, CCL19, DICER1, ERBB3,
RECK, SINHCAF, AK2, ZSCAN18, IGSF3, IFNA2, DCAF8, CNPY2, CCL18, CACNA1I, LINC01565, AKR1C1, UTP25, LRRC15, B3GALT4, AKT1, NRG1, BCAT2, DNAJB5, DFFB, SBSPON, RETREG2, KLHL26, WASHC3, BCAT1,
TIMELESS, ABAT, SMNDC1, AICDA, LYRM1, CCNL2, DAXX, FHL1, GPAA1, ESRP2, EPRS1, GP2, BLOC1S1, CNTNAP1, STAT5B, NRIP3, CHD3, AGRN, DHRS2, MSH6, CTSD, ATP6V0A2, GNG11, G3BP2, ATXN7L1,
ADD3, CLN5, CCHCR1, ABHD2, CACNA2D1, UBE2L6, FUBP1, GOSR2, CLCN7, BRCA1, NR2C2, LIPA, EHMT1, FASTK, ASPH, TMEM97, NUS1P3, ICAM3

Gene set: CPC006 SW948 6H-BRD-K17140735-11.1
